Gene list: Dense Effectors Parasitophorous Vacuole GSE133144 2
Species: Homo sapiens
Database: Enrichr library RNAseq Automatic GEO Signatures Human
Study: GSE133144
Set type: genes differentially expressed between conditions of a GEO RNA-seq study

Up-regulated or higher (250):
PLPP3, PLSCR1, TIFA, SLC39A14, STAR, FOS, RHCG, GNA15, SUSD6, OSMR, RTN4RL1, WTAP, TSLP, CACNA1F, TRIB1, CCL7, ADAMTS4, SDCBP, IFNAR1, NFKBIA, EHF, SLC11A2, CSF3, TRIM36, PIGA,
NAMPTP1, BNIP3, EIF2AK3, TRAF1, EGR2, HBP1, BATF3, ELL, KLF9, SECTM1, RAP1B, IL6, PTGS2, ZNF354B, RP11-1280N14.3, CXCL1, PKLR, SFMBT2, CHI3L1, MT1A, NFKB1, YPEL2, HILPDA, CEMIP, HAPLN1,
HIVEP3, CXCL3, RHOU, INSIG1, SLC12A7, GCH1, IER3, MFHAS1, MAP3K8, NFKBIZ, DCUN1D3, SLC2A3, STEAP1, CXCL6, IL1A, BMAL2, GADD45G, LRRC32, TNFAIP3, EGLN1, CXCL2, NCOA7, PDPN, TNFAIP2, SLC8A3,
CYP27B1, RIPK2, AK4, IPMK, CA13, IL18R1, ERO1A, CCNL1, IL13RA2, CIART, CCL11, RGS2, CCL20, HSD11B1, AMPD3, PFKFB3, INSIG2, DNAJA1, GCNT4, IL1RN, IFIH1, WWC1, MTURN, TNC, IL24,
AFF1, CISH, PDE4B, CACNA1I, ADAMTS3, KDSR, VCAM1, IL15RA, SLC2A1, PTX3, FUBP1, FAM110B, RNF144B, CD274, SACK1A, PIM1, CA12, TDO2, C4B_2, NAMPT, CSF2, TMED7-TICAM2, GNL3, APOL6, ICAM4,
G0S2, ABHD17C, SLC9B2, MCTP2, SOD2, PHF21A, AGTR1, TNFAIP6, STAT3, RP11-61L23.2, NINJ1, SLC26A4, TDG, RDH10, STAT4, GPR85, CCL26, COXFA4L3, COQ10B, MFSD2A, UBD, GBP1, CCL8, LMCD1, SERPINA3,
GATM, PNRC2, LGALS8, BIRC3, SLC7A2, PLD1, CYP7B1, KLF5, PLCG2, COL27A1, SAMD4A, TCAF2P1, HAS3, GBP2, ELOVL7, ADAMTS9, ADORA2A, ARL4C, POU3F2, PPA1, NOD1, PALM2AKAP2, CXCL8, PANX1, STOM,
CCN4, PRDM1, RNF24, CCDC71L, TNFRSF11B, CCL2, LRCH1, LDLR, SERPINB3, CTSS, RBM47, RP11-96O20.4, ICAM1, SLC1A3, PNPLA8, MYB, LIF, CEMIP2, CTLA4, HINT3, DTX4, UGP2, RGS16, SOCS3, THAP2,
PNRC1, IL23A, KCNJ12, SERPINB2, HMGCR, FOSL2, BEND5, TCAF2, NCR3LG1, TP53BP2, LUC7L3, STAT5A, RND1, PPFIA4, HK2, IL20, IL1B, SLC25A25, ZC3H12A, SIPA1L2, ZNRF2, SLC39A8, TNFAIP8, PTPN1, EPOP,
TMEM165, STEAP4, DIPK2A, TNIP3, TOP1, RUBCNL, CEBPD, DHRS13, BCL2A1, FAS, C1QTNF1, TNFRSF1B, CHI3L2, EGR4, ATF3, KDM3A, RHOQ, CASK, SERPINB4, FNIP2, BTG2, FAM107A, CXCL5, CCNG2, SAA1

Down-regulated or lower (250):
STX1A SEMA7A PLEC CCN2 FAM131A CH17-264B6.4 STPG1 HSPB7 KCNG1 DIO3 NHERF2 ADGRG1 KRT18 PLEKHG5 ADAMTS1 TGFA MAN1B1 ESYT3 KRT33B DBN1 VASN MALL PLEKHG4 RP11-514P8.6 TMEM158
DGKA BCAR3 TPM1 SACK1H STRA6 HSPA7 TRERF1 PDGFA PODXL DIRAS3 INO80B-WBP1 KCNC4 EVA1B TRAM2 ACVRL1 CDC42EP3 PHLDA3 PRSS23 AC004231.7 CAPN5 ITGA3 CLDN4 ARHGAP8 DUSP1 AJUBA
INHBB UBTF MICAL2 SH3BGRL3 CARD10 ZNF625 PAQR5 PTGS1 FHL1 H2AC18 MRGPRF DACT3 DKK1 LIMS2 FIBCD1 CCN1 NQO2 GDF6 SYNDIG1 KANK2 NEURL2 AHNAK2 CHST3 SLC16A5 SH3BP5L
MARVELD1 GPC1 CSDC2 SACK1G RGMB FCHSD1 VASP SLC35E4 CDA MAB21L1 MAP1A PLCD3 MEAK7 RASA4 ARHGAP22 TGFB1 COL1A1 CRYAB THBD AP000350.10 ACTC1 RTKN KRT16 ARAP3 SMAGP
KRT7 UBXN11 C11orf68 ATP13A2 MAPK13 CCIN SH2D4A KLF16 FHOD1 WDFY2 DUSP4 HMGA1 FAM167A GALNT15 YDJC PSG5 CCND1 LPCAT4 KCNK6 CMTM3 ADORA1 TRNP1 ZNF703 EIF3CL NAP1L3
PDLIM7 C8orf58 FSCN1 NIPAL3 AC007192.4 WNT7B EZR ABHD11 SPRY4 SNAI1 CORO2B PPP1R3C LMNA MXRA8 MARCHF4 NECTIN4 RIN1 SGK1 ZNF74 ATOH8 ELFN1 TXNIP CAMKK1 NR2F2 SLC10A3
TBC1D2 SOX7 APCDD1L PGBD3 OSBPL7 TRIM35 TOX2 S100A16 FGF1 WNT5B KNOP1 FAM86DP ARSI PRSS3 NREP PYCR3 SNX21 GRAMD1B FIBIN MFAP2 CSPG4 MYOZ1 TNK2 RHBDF1 NGEF
RAC2 HSPA6 MYO18A MLPH FZD8 FAM43B RASD2 KCNN4 ATOSB KANK1 LIMK1 MYPN ISLR2 SPDYE6 AXL DNMBP CREB3L1 PLXND1 ELFN2 PEAR1 DOK4 MN1 PXN SSTR1 FLNC
PITX1 SOX9 LRFN4 CD248 SLC20A1 FAM156B TBX2 NLRX1 PDLIM3 KLF13 EPHB2 ID2 TMEM265 EPHA2 ID1 CALHM2 MIEF2 PTHLH SYNC UNC5B RIPOR2 F2RL1 KRT19 RP11-326A19.5 PKP3
DRGX PRMT2IP RP11-435I10.4 RFLNB KRT34 RP11-106M3.2 ID3 VSIR KLF4 AC009060.1 HSD17B8 VEGFC SH3TC1 MYADM PTK2B RARG KRTAP1-5 ZNF512B SMAD3 FGF16 DCAF4 NSUN5P1 RGS20 TIMP3 TCF7
